Organism: Mus musculus
Source: Enrichr library RummaGEO DrugPerturbations 2025
Set type: genes differentially expressed after treatment with a drug or compound
Resource: https://rummageo.com/

Up-regulated or higher (19):
- Il6st (interleukin 6 signal transducer)
- Adgrg6 (adhesion G protein-coupled receptor G6)
- Gnat3 (G protein subunit alpha transducin 3)
- Tinag (tubulointerstitial nephritis antigen)
- Grpr (gastrin releasing peptide receptor)
- Vwa3b (von Willebrand factor A domain containing 3B)
- Rnf228 (ring finger protein 228)
- Enah (ENAH actin regulator)
- Ch25h (cholesterol 25-hydroxylase)
- Clstn2 (calsyntenin 2)
- Smoc2 (SPARC related modular calcium binding 2)
- Arhgef26 (Rho guanine nucleotide exchange factor 26)
- Atp13a3 (ATPase type 13A3)
- Dst (dystonin)
- Lactb (lactamase, beta)
- Crh (corticotropin releasing hormone)
- Ccn4 (cellular communication network factor 4)
- Plekhg1 (pleckstrin homology and RhoGEF domain containing G1)
- Ak1 (adenylate kinase 1)

Down-regulated or lower (12):
- F2rl1 (F2R like trypsin receptor 1)
- Foxd4 (forkhead box D4)
- Fut8 (fucosyltransferase 8)
- Gadd45gip1 (growth arrest and DNA-damage-inducible, gamma interacting protein 1)
- Gcsam (germinal center associated, signaling and motility)
- Gpr152 (G protein-coupled receptor 152)
- Nrarp (Notch-regulated ankyrin repeat protein)
- Rai14 (retinoic acid induced 14)
- Rpl11 (ribosomal protein L11)
- Rpl15 (ribosomal protein L15)
- Scube2 (signal peptide, CUB domain, EGF-like 2)
- Ubash3b (ubiquitin associated and SH3 domain containing, B)

Set: GSE217405 3 V 1 OSIMERTINIB MOUSE
Study: GSE217405
